Organism: Homo sapiens
Source: Harmonizome dataset Carcinogenome Chemical Perturbation Carcinogenicity Signatures
Set type: small molecule perturbation
Association: gene-small molecule perturbation associations by differential expression of gene following small molecule perturbation
Measurement: gene expression by L1000 assay

Increased expression (11):
KCTD5, DNAJB2, ZNF586, AXIN1, HOXA10, SYNE2, TCFL5, SNX11, ZNF134, GTF2E2, RNPS1

Decreased expression (11):
- CCNB1 (cyclin B1)
- TARBP1 (tRNA guanosine 2 -O-methyltransferase TARBP1)
- PCCB (propionyl-CoA carboxylase subunit beta)
- PSMB8 (proteasome 20S subunit beta 8)
- CCDC86 (coiled-coil domain containing 86)
- ANXA2 (annexin A2)
- PSMB9 (proteasome 20S subunit beta 9)
- TMEM156 (transmembrane protein 156)
- CCNB2 (cyclin B2)
- DDX25 (DEAD-box helicase 25)
- CORO1A (coronin 1A)

Gene list: CRCGN015_MCF10A.TP53.M_24H:I01
benzyl-alcohol 99.96 um perturbation at 24 h in MCF10A.TP53.M (Carcinogenome)
